Gene list: MGS75 Human skel muscle dermatomyositis v ctl PMID 12391344
Species: Homo sapiens
Database: Enrichr library SysMyo Muscle Gene Sets
Study: PMID:12391344
Set type: genes differentially expressed in disease samples or models against controls
Resource: http://sys-myo.rhcloud.com/

Up-regulated or higher (41):
MX1, FBXW4P1, ISG20, SPP1, TMEM259, FASN, CCL8, UBL4A, CHRNA1, DDX17, ZER1, IFIT3, SLPI, IRF1, JUNB, BTBD2, CXCL9, MYH3, CD163, CALR, ISG15, RSAD2, SAA1, HMOX1, STAT1,
SERPINE1, PLA2G15, PLA2G2A, NEAT1, SEC16A, MYBPH, PSMB8, VCAM1, SERPINB1, MMP3, IGF2, SOD2, IFI44L, PANK3, ITGB2, PFKP
